Organism: Homo sapiens
Source: Enrichr library LINCS L1000 Chem Pert
Set type: genes differentially expressed after treatment with a drug or compound
Resource: https://clue.io/

Up-regulated or higher (76):
- CCDC144A (coiled-coil domain containing 144A)
- STXBP2 (syntaxin binding protein 2)
- DCAF10 (DDB1 and CUL4 associated factor 10)
- DNAH9 (dynein axonemal heavy chain 9)
- EPOR (erythropoietin receptor)
- DECR2 (2,4-dienoyl-CoA reductase 2)
- DRD2 (dopamine receptor D2)
- CROCC (ciliary rootlet coiled-coil, rootletin)
- PCDH7 (protocadherin 7)
- CCNC (cyclin C)
- RBM15B (RNA binding motif protein 15B)
- LILRB3 (leukocyte immunoglobulin like receptor B3)
- CALM1 (calmodulin 1)
- CRTC3 (CREB regulated transcription coactivator 3)
- GINS2 (GINS complex subunit 2)
- COX8A (cytochrome c oxidase subunit 8A)
- HDAC6 (histone deacetylase 6)
- CCL25 (C-C motif chemokine ligand 25)
- PHGDH (phosphoglycerate dehydrogenase)
- AOX1 (aldehyde oxidase 1)
- EFNB2 (ephrin B2)
- MAIP1 (matrix AAA peptidase interacting protein 1)
- GAR1 (GAR1 ribonucleoprotein)
- ASCL1 (achaete-scute family bHLH transcription factor 1)
- UBE2C (ubiquitin conjugating enzyme E2 C)
- AP2S1 (adaptor related protein complex 2 subunit sigma 1)
- GRID2 (glutamate ionotropic receptor delta type subunit 2)
- THAP11 (THAP domain containing 11)
- CD47 (CD47 molecule)
- CABP5 (calcium binding protein 5)
- ADH5 (alcohol dehydrogenase 5 (class III), chi polypeptide)
- ASRGL1 (asparaginase and isoaspartyl peptidase 1)
- DNASE2 (deoxyribonuclease 2, lysosomal)
- CPA4 (carboxypeptidase A4)
- BTF3P11 (basic transcription factor 3 pseudogene 11)
- CDH3 (cadherin 3)
- CCND1 (cyclin D1)
- RELB (RELB proto-oncogene, NF-kB subunit)
- CYP2W1 (cytochrome P450 family 2 subfamily W member 1)
- JAG2 (jagged canonical Notch ligand 2)
- DYNC2LI1 (dynein cytoplasmic 2 light intermediate chain 1)
- ADCY2 (adenylate cyclase 2)
- SASH3 (SAM and SH3 domain containing 3)
- CHRNA9 (cholinergic receptor nicotinic alpha 9 subunit)
- MNAT1 (MNAT1 component of CDK activating kinase)
- ARID5A (AT-rich interaction domain 5A)
- CA4 (carbonic anhydrase 4)
- REEP5 (receptor accessory protein 5)
- WASHC3 (WASH complex subunit 3)
- CEP76 (centrosomal protein 76)
- C2CD5 (C2 calcium dependent domain containing 5)
- RRP8 (ribosomal RNA processing 8)
- PRAF2 (PRA1 domain family member 2)
- EI24 (EI24 autophagy associated transmembrane protein)
- ENTREP3 (endosomal transmembrane epsin interactor 3)
- CPED1 (cadherin like and PC-esterase domain containing 1)
- FRZB (frizzled related protein)
- TRIM13 (tripartite motif containing 13)
- CHML (CHM like Rab escort protein)
- XK (X-linked Kx blood group antigen, Kell and VPS13A binding protein)
- ENSA (endosulfine alpha)
- GNL3L (G protein nucleolar 3 like)
- CBLL1 (Cbl proto-oncogene like 1)
- GRM4 (glutamate metabotropic receptor 4)
- IHH (Indian hedgehog signaling molecule)
- JUN (Jun proto-oncogene, AP-1 transcription factor subunit)
- PLS1 (plastin 1)
- SNCA (synuclein alpha)
- NEUROG3 (neurogenin 3)
- COL8A2 (collagen type VIII alpha 2 chain)
- GRIK1 (glutamate ionotropic receptor kainate type subunit 1)
- AURKA (aurora kinase A)
- NRP1 (neuropilin 1)
- DPT (dermatopontin)
- ANP32A (acidic nuclear phosphoprotein 32 family member A)
- HSD17B11 (hydroxysteroid 17-beta dehydrogenase 11)

Down-regulated or lower (47):
ACTB, ACTR5, AKT1, AMD1, AMDHD2, ANKRA2, ANXA11, AOX1, ARHGAP26, ARL1, ATF1, ATP6V1E1, BCL6, CD86, CDKN2D, CLDN7, DEGS1, DR1, DRAM1, DUSP3, EIF2B3, GFI1B, GRK3, GUCY1A2, HNF4A,
HNRNPH3, HTRA1, INO80B, IPO9, KCNK7, KCTD12, KIF18B, KIF5B, MAP3K12, MST1R, MTERF3, NOS3, NTRK2, OXCT1, PIGH, PPWD1, PRDM2, PTPN21, SKIC2, SLC5A6, STAT5B, ZC2HC1C

Set: CPC006 PC3 24H-tpca-1-10.0
